Gene list: LJP005 HEPG2 24H-geldanamycin-1.11
Species: Homo sapiens
Database: Enrichr library LINCS L1000 Chem Pert
Set type: genes differentially expressed after treatment with a drug or compound
Resource: https://clue.io/

Up-regulated or higher (115):
ABCC4, ABI1, ABL1, ACP3, ADI1, AHSA1, ANXA11, AQP9, ARL6IP5, ATP1B1, BAG3, BBX, BNIP3L, C1orf115, C1orf54, CA1, CCL2, CCL5, CD59, CD74, CFTR, CHN1, CLDN8, CLSTN1, COQ8A,
CSF2RB, CSRP2, CYTH1, DAB2, ECM1, ELF4, ERP44, FABP4, FBXO11, FNBP1, FOXJ3, FSTL1, FXR1, GLG1, GLUL, GYPC, H2AC25, H2BC21, HBB, HBD, HECA, HLA-DQA1, HOXB2, HSPA1A, HSPA2,
HSPB1, HSPH1, IFI27, IGFBP2, IL1R2, IL7R, KRT4, KRT5, KRT6A, LAPTM5, LCN2, LIMS1, LTF, LY6D, LYZ, MKNK2, MKRN1, MME, MMP12, MMP9, MNAT1, MSMB, MXD4, MYO10, MYO5A,
NCOA3, NIBAN1, NRIP3, OSBPL2, P4HA1, P4HA2, PDLIM1, PI3, PLTP, PPBP, PRAME, PTGDS, RAPGEF2, RARRES1, RHOH, RUNX3, RYBP, S100A8, S100A9, SCUBE2, SDCBP, SELENBP1, SELENOP, SERPINA3, SLC12A2,
SLC25A36, SLC4A1, SQOR, STAB1, TBC1D4, TXNIP, UBXN7, UGCG, USP7, VAV3, VOPP1, XIST, YPEL5, ZDHHC7, ZNF395

Down-regulated or lower (131):
- ACD (ACD shelterin complex subunit and telomerase recruitment factor)
- AGT (angiotensinogen)
- AK1 (adenylate kinase 1)
- AK2 (adenylate kinase 2)
- AMDHD2 (amidohydrolase domain containing 2)
- ANK3 (ankyrin 3)
- ANKRD10 (ankyrin repeat domain 10)
- ARHGDIA (Rho GDP dissociation inhibitor alpha)
- ASCC3 (activating signal cointegrator 1 complex subunit 3)
- ASL (argininosuccinate lyase)
- ASPN (asporin)
- ATP5MC1 (ATP synthase membrane subunit c locus 1)
- AURKB (aurora kinase B)
- BAZ1A (bromodomain adjacent to zinc finger domain 1A)
- BHLHE41 (basic helix-loop-helix family member e41)
- C11orf71 (chromosome 11 open reading frame 71)
- CADM1 (cell adhesion molecule 1)
- CD24 (CD24 molecule)
- CHST2 (carbohydrate sulfotransferase 2)
- COA4 (cytochrome c oxidase assembly factor 4 homolog)
- COL10A1 (collagen type X alpha 1 chain)
- COL11A1 (collagen type XI alpha 1 chain)
- COMP (cartilage oligomeric matrix protein)
- CX3CR1 (C-X3-C motif chemokine receptor 1)
- DDX17 (DEAD-box helicase 17)
- DDX21 (DExD-box helicase 21)
- DESI1 (desumoylating isopeptidase 1)
- DNPH1 (2'-deoxynucleoside 5'-phosphate N-hydrolase 1)
- DPH2 (diphthamide biosynthesis 2)
- DPYSL3 (dihydropyrimidinase like 3)
- DUSP6 (dual specificity phosphatase 6)
- EIF5 (eukaryotic translation initiation factor 5)
- EMG1 (EMG1 N1-specific pseudouridine methyltransferase)
- ENO1 (enolase 1)
- ENPP1 (ectonucleotide pyrophosphatase/phosphodiesterase 1)
- FAM216A (family with sequence similarity 216 member A)
- FOLR1 (folate receptor alpha)
- FOXM1 (forkhead box M1)
- GALE (UDP-galactose-4-epimerase)
- GATM (glycine amidinotransferase)
- GIMAP6 (GTPase, IMAP family member 6)
- HNMT (histamine N-methyltransferase)
- HOPX (HOP homeobox)
- ICAM1 (intercellular adhesion molecule 1)
- ID1 (inhibitor of DNA binding 1)
- ID3 (inhibitor of DNA binding 3)
- IER3 (immediate early response 3)
- IFI44L (interferon induced protein 44 like)
- IFRD2 (interferon related developmental regulator 2)
- IGHM (immunoglobulin heavy constant mu)
- IGLJ3 (immunoglobulin lambda joining 3)
- INHBA (inhibin subunit beta A)
- IPO4 (importin 4)
- KCNJ16 (potassium inwardly rectifying channel subfamily J member 16)
- KRT18 (keratin 18)
- KRT19 (keratin 19)
- KRT7 (keratin 7)
- KRT8 (keratin 8)
- LDOC1 (LDOC1 regulator of NFKB signaling)
- LUM (lumican)
- MAB21L2 (mab-21 like 2)
- MAP7 (microtubule associated protein 7)
- MEA1 (male-enhanced antigen 1)
- MEF2C (myocyte enhancer factor 2C)
- MET (MET proto-oncogene, receptor tyrosine kinase)
- MFAP5 (microfibril associated protein 5)
- MGP (matrix Gla protein)
- MPZL2 (myelin protein zero like 2)
- MRPL12 (mitochondrial ribosomal protein L12)
- MRPL57 (mitochondrial ribosomal protein L57)
- MRPS12 (mitochondrial ribosomal protein S12)
- MSLN (mesothelin)
- MSRB1 (methionine sulfoxide reductase B1)
- NDUFAF3 (NADH:ubiquinone oxidoreductase complex assembly factor 3)
- NHP2 (NHP2 ribonucleoprotein)
- NME1 (NME/NM23 nucleoside diphosphate kinase 1)
- NREP (neuronal regeneration related protein)
- ORMDL2 (ORMDL sphingolipid biosynthesis regulator 2)
- OXLD1 (oxidoreductase like domain containing 1)
- PAFAH1B3 (platelet activating factor acetylhydrolase 1b catalytic subunit 3)
- PCMT1 (protein-L-isoaspartate (D-aspartate) O-methyltransferase)
- PEX10 (peroxisomal biogenesis factor 10)
- PIGF (phosphatidylinositol glycan anchor biosynthesis class F)
- PLS3 (plastin 3)
- PNP (purine nucleoside phosphorylase)
- POLR1G (RNA polymerase I subunit G)
- POLR2L (RNA polymerase II, I and III subunit L)
- POP5 (POP5 ribonuclease P/MRP subunit)
- POSTN (periostin)
- PPP1R14B (protein phosphatase 1 regulatory inhibitor subunit 14B)
- PREB (prolactin regulatory element binding)
- PTP4A1 (protein tyrosine phosphatase 4A1)
- RBKS (ribokinase)
- RBPMS (RNA binding protein, mRNA processing factor)
- RNASEH2A (ribonuclease H2 subunit A)
- RNF128 (ring finger protein 128)
- RXYLT1 (ribitol xylosyltransferase 1)
- SDC1 (syndecan 1)
- SERPINA1 (serpin family A member 1)
- SERPINE1 (serpin family E member 1)
- SFRP4 (secreted frizzled related protein 4)
- SIGMAR1 (sigma receptor chaperone 1)
- SLC25A11 (solute carrier family 25 member 11)
- SLC25A15 (solute carrier family 25 member 15)
- SLC37A4 (solute carrier family 37 member 4)
- SLC38A1 (solute carrier family 38 member 1)
- SOX4 (SRY-box transcription factor 4)
- SPTSSA (serine palmitoyltransferase small subunit A)
- SRM (spermidine synthase)
- STRA13
- SULF1 (sulfatase 1)
- TAGLN (transgelin)
- TFPI2 (tissue factor pathway inhibitor 2)
- THBS2 (thrombospondin 2)
- THTPA (thiamine triphosphatase)
- TIMM8B (translocase of inner mitochondrial membrane 8 homolog B)
- TM4SF1 (transmembrane 4 L six family member 1)
- TNFRSF12A (TNF receptor superfamily member 12A)
- TNIK (TRAF2 and NCK interacting kinase)
- TP53I3 (tumor protein p53 inducible protein 3)
- TRAPPC4 (trafficking protein particle complex subunit 4)
- TRIP13 (thyroid hormone receptor interactor 13)
- TSPAN4 (tetraspanin 4)
- TYMP (thymidine phosphorylase)
- TYMS (thymidylate synthetase)
- UBE2S (ubiquitin conjugating enzyme E2 S)
- UBE3C (ubiquitin protein ligase E3C)
- VCAN (versican)
- ZDHHC6 (zDHHC palmitoyltransferase 6)
- ZNF593 (zinc finger protein 593)
- ZWINT (ZW10 interacting kinetochore protein)
